# Gedatolisib

Organism: Homo sapiens
Source: Enrichr library Proteomics Drug Atlas 2023
Set type: proteins whose abundance changes after treatment with a compound
Resource: https://www.nature.com/articles/s41587-022-01539-0

Up-regulated or higher (144):
ABCA3, ABHD2, AHNAK2, ANGPTL4, ANKRD36, APOB, APOE, ATF3, BBS1, BCOR, BRF2, BTN2A1, CD55, CD63, CLDN3, CLDND1, CLK1, CLK4, COL12A1, COL14A1, COQ8A, CREBZF, CRELD1, CYP24A1, DNAJB9,
DUSP4, EIF4EBP1, ELF3, ELK3, ERBB3, ERN1, F5, FAM219B, FBXL20, FBXL8, FCHSD1, FHIT, FN1, FNBP4, FZD7, GDF15, GJB3, GRB7, HMGCR, IFNGR1, IFRD1, IGF1R, IGFBP6, IRS2, ITFG2,
ITM2B, ITM2C, KANK3, LAMB2, LAMB3, LAMC2, LAPTM4A, LDLR, LIPH, LPIN1, LRIG2, LRP10, LTBP3, LTN1, MAFF, MAFK, MAP1LC3B2, MMP14, MOSPD1, MPZL2, MSMO1, MT2A, MVK, MYADM, MYO15B,
MYO3A, NAXD, NBR1, NCOA4, NCOR1, NDFIP1, NDFIP2, NPC1, NR4A2, NRP1, NT5E, OPTN, PBXIP1, PCBD1, PCDH1, PCMTD1, PCSK9, PDCD4, PHF1, PLAUR, PPOX, PPP1R15A, PRDM2, PTBP2, PTK6,
R3HDM4, RHOB, RNF13, RNF149, RNF19B, SC5D, SCD, SCG2, SCNN1A, SEMA3B, SERINC1, SERINC5, SERPINE1, SGSH, SLC7A6OS, SMAP1, SMG1, SMG9, SQLE, SQSTM1, SRSF2, SRSF8, STX1A, TAF1D, TAX1BP1,
TFPI, TMC4, TMEM59, TNFRSF10D, TNFRSF12A, TRAPPC6A, TRIM2, TSPAN3, ULBP1, ULK1, UNKL, VAMP4, VWDE, WHR1, WNT16, ZC3H6, ZNF268, ZNF276, ZNF696

Down-regulated or lower (145):
ABCF2 AEBP2 AMD1 ANKMY2 ANKRD36C ANKRD52 ANLN ARHGAP19 ATAD2 ATXN2 BAIAP2 BRIP1 BUB1 BUB1B CADPS2 CCDC14 CCNA2 CCNB1 CCNB2 CCND3 CCNF CDC123 CDC20 CDC25A CDC25B
CDC6 CDC7 CDCA2 CDCA7 CDKN3 CEP72 CHAC1 CHEK1 CLSPN CUEDC2 DBF4 DEPDC1 DEPDC1B DLGAP5 DNA2 DNMT1 DONSON DTL ERVMER34-1 ESCO2 EXO1 FAM111B FBRSL1 FBXO31 FBXO5
FPGS FXN GATA2 GCH1 GMNN GPRC5B HELLS IL17RB JPT1 KCTD20 KNL1 KNSTRN LIMCH1 LRR1 LRRC45 LTV1 MCM10 MCRIP2 MELK MKLN1 MTRR NEIL3 NEK6 NES NET1
NUF2 OBI1 ODC1 PARPBP PCLAF PDSS1 PKMYT1 PLD6 PLK1 PPP1R15B PRELID1 PRELID3B PRIMPOL PROSER3 PRR11 PSRC1 PTTG1 RAD51 RAD51AP1 RAD54B RBIS RECQL4 RMDN2 RPGRIP1L RRM2
SACK1D SASS6 SCARA3 SEMA7A SESTD1 SGO1 SHQ1 SKP2 SLBP SLC3A2 SLF1 SORL1 SORT1 SPAG5 SPDL1 SUV39H1 TACC3 TCF12 TK1 TMEM132A TNS4 TPGS2 TPM2 TRAF5 TTK
TYMS UBE2H UBE2J2 UBE2T UCK1 USP37 WDR76 ZNF100 ZNF12 ZNF124 ZNF226 ZNF267 ZNF302 ZNF428 ZNF561 ZNF57 ZNF670 ZNF724 ZRANB1 ZWINT
